Organism: Homo sapiens
Source: Enrichr library LINCS L1000 Chem Pert
Set type: genes differentially expressed after treatment with a drug or compound
Resource: https://clue.io/

Up-regulated or higher (64):
CDKN2D, FOXC2, ATP2B1, SMNDC1, PTK2B, SIRT3, CAPG, DDX31, AQP1, CEP76, ELAVL2, GAS8-AS1, NR0B2, GTF2H3, ADH5, BTBD3, CPD, DLEC1, EIF3M, NKAPD1, COLGALT2, DDX28, NUDT21, IGFBP1, ASPH,
LOC644450, AP2S1, ADCY2, ARL4A, NOSIP, PLCE1, APOE, CDH3, C6orf62, CD3E, JPT2, NRG1, DDB2, PLS1, CCDC81, CPA2, IGFBP2, HOMER2, PAX4, UBQLN2, ATXN10, COIL, NR0B1, COX7C, KIF5C,
ARHGAP22, LAP3, STXBP1, BCR, ENDOU, BIRC2, ARHGAP19, RNH1, C2CD5, DDB1, CASP1, CD44, UBE2C, ZC3H7B

Down-regulated or lower (18):
- ALDH9A1 (aldehyde dehydrogenase 9 family member A1)
- ALDOA (aldolase, fructose-bisphosphate A)
- ASGR1 (asialoglycoprotein receptor 1)
- CALM1 (calmodulin 1)
- CD47 (CD47 molecule)
- CLEC1B (C-type lectin domain family 1 member B)
- CRB1 (crumbs cell polarity complex component 1)
- DAXX (death domain associated protein)
- DPF2 (double PHD fingers 2)
- EGFR (epidermal growth factor receptor)
- HROB (homologous recombination factor with OB-fold)
- MELK (maternal embryonic leucine zipper kinase)
- PSME2 (proteasome activator subunit 2)
- RBKS (ribokinase)
- RPN1 (ribophorin I)
- TDRD3 (tudor domain containing 3)
- TUBB6 (tubulin beta 6 class V)
- ZXDB (zinc finger X-linked duplicated B)

Set: CPC007 A375 6H-ncgc00183371-01-10.0
